Set: MGS185 Murine quad v tibialis anterior PMID 16288871
Species: Mus musculus
Database: Enrichr library SysMyo Muscle Gene Sets
Study: PMID:16288871
Set type: genes differentially expressed in disease samples or models against controls
Resource: http://sys-myo.rhcloud.com/

Up-regulated or higher (30):
Tfrc, Flnc, Cd68, Slc16a1, Spp1, Csrp3, Hspb7, Rnf115, G0s2, Lmna, Tubb6, Ppif, Plpp1, Ca14, Ttn, Ankrd1, Mcrip2, Tubb3, Ankrd2, Mmp13, S100a9, Dnaja4, Phlda3, Gbe1, Ibsp,
Lmcd1, Hk2, Fhl1, Cryab, Tnfrsf12a
